Organism: Homo sapiens
Source: Enrichr library LINCS L1000 Chem Pert Consensus Sigs
Set type: genes differentially expressed after treatment with a drug or compound
Resource: https://maayanlab.cloud/sigcom-lincs/#/Download

Up-regulated or higher (244):
APOA2, TM9SF3, S100A12, SLC38A2, MAP1A, TMEM63A, CAPN3, RNF24, HPGD, GZMB, RRBP1, BCL11A, AHSG, ALDH18A1, PER3, SLCO4A1, CDK18, VTCN1, TALDO1, CD74, GIMAP4, SEC14L1, LPIN1, ST18, SORT1,
AKR1C1, POLR3E, SULT1C2, OGT, VNN1, COG7, CFAP298, CREB3L2, PLPP3, IL2RG, NHERF1, DAB2, PLCB4, CASP10, CEACAM1, PAPSS1, GCLC, MLEC, SLC25A37, RPS6KA5, YIF1A, SELENOP, CLCN3, KLK11, ATP9A,
CTSB, MFGE8, CPA3, DEPTOR, RNF130, ADAM28, PKP4, AHSP, ADCY1, RAPGEF2, THOC2, SPDEF, TM9SF2, PRUNE2, MZB1, DAPK1, WIPI1, DCLRE1C, CRISP3, WASHC4, SLC26A2, PAQR6, FLNB, HK2, AUTS2,
JCHAIN, NFE2, MYH10, PHGDH, TLE4, HBD, PRKCQ, TRIB3, IDO1, NDP, KCTD14, ABCC1, HNRNPA3, CIT, DUOX2, GPRC5B, HUWE1, KRT23, KLF1, MAOB, SEMA4D, FAXDC2, TMEM165, ZFP36L2, KLF5,
CENPE, SMOX, CAMP, GALNT3, TPM4, KCNN4, SIRT3, EAF2, BLNK, ARMCX3, TTC3, MYOF, DDX21, IPO13, SLC7A5, PHACTR2, AMPD3, CHPT1, CHI3L1, ALCAM, TMPRSS2, NRCAM, GLUL, SORBS1, DENND1B,
HYOU1, CDK2AP1, SLC2A1, MAF, NCALD, NANS, SCYL3, TGM2, CD38, STC2, GABRP, MCM3, CUL7, A2M, APOL3, QPRT, S100A8, MPHOSPH8, STAP2, DMTN, ACTN1, JMJD6, SLC1A5, PC, DNAJA3,
C4BPA, PAIP2B, DPYSL3, NDRG2, KIAA0513, DPAGT1, SLC7A1, NT5DC2, GMPR, STEAP3, EHD2, ORM1, PFKP, CD82, CADM1, TRPS1, SLC14A1, MMP12, MAGED1, TARBP1, KRCC1, YTHDF1, AKR1C3, ACSM3, IFRD1,
GPNMB, MAN2A1, ATP8B1, PSIP1, MTDH, KDELR3, PRKCH, LGALS2, VEGFC, MANF, PERP, URB1, MAP7, CEBPB, MUC5AC, TMEM214, KIF5B, AKAP9, MYDGF, SLAMF7, MGLL, ATF3, PIP4K2A, TPD52L1, CST7,
ACSM5, VLDLR, SLC1A4, MYLK, CD58, GRB10, LTF, AQP1, MXD1, CXCL9, FOXO4, NDRG1, DHDDS, KLHL21, COBLL1, PIP5K1B, HERPUD1, CHAC1, SPINK2, CA2, OXTR, CLINT1, NFE2L1, SPP1, NPEPL1,
MET, TACC1, CNPY3, DHRS11, PER2, COQ8A, NPY, MGRN1, MFAP3L, TNPO2, GAB2, WBP2, XBP1, ELN, LAX1, PIK3R1, GOLGA3, KDELR2, MICALL1

Down-regulated or lower (247):
CST1, ACTL6A, IL6, SERPINB5, MSMO1, MT1E, MAFB, PLXDC1, FUBP3, TLR4, ACOX2, SCG2, CEP112, PTHLH, KRT6A, MLF1, TSPAN12, CCNE2, DUSP1, SCG5, JPT1, BTG2, NEFH, MGP, RNASE1,
ID2, CFD, NFIB, NUDT11, F2R, CSTA, ASPN, THBS1, CXCL6, RAP1GAP, IER5, SPART, TCF12, CCL23, RPS5, PARP12, AEBP1, CSPG5, ALDH1A3, PLAT, AOX1, HMOX1, POSTN, DKK1, JUNB,
METRN, NINJ1, CD83, CXCL8, ZNF529, MXRA5, COMMD4, TAGLN2, ORMDL2, SCN3A, CRIP1, BAG2, ELOVL4, SLC7A7, CRY1, IRF9, DCLK1, IFIT1, BAX, DDB2, CST6, SPRY4, YEATS4, LAMB1, SCG3,
PKIA, ECT2, CCL13, USP3, INHBA, SGPP1, KIF23, PLK2, PGF, IGFBP4, ADAMTS3, MRPS30, PEG10, FHL2, DUSP5, SLC1A1, AKAP12, PLEKHF2, SLC4A4, CALB1, BAG3, PBX3, KRT19, TMEM176B, KRT8,
DCN, CLGN, KANSL2, NECAP2, THSD7A, CNN3, CDKN2C, CXCL2, ANGPT2, PENK, LPCAT1, FBN2, CCN2, COTL1, EMP1, IFI6, SCNN1A, EFEMP1, SERPINF1, HSPA4L, TFPI2, FABP4, GPR137B, EDNRB, MEOX2,
RAB8B, TSPYL5, NXT2, RPS27L, RELB, PANX1, MLLT11, NSG1, OLFML3, ROBO1, DPEP3, GPR87, HMGCS1, BIRC3, STK10, CXCL1, SFN, S100A2, GCH1, NR0B1, HSPB1, CYP51A1, TKTL1, INSM1, TWIST1,
HSPA2, UCP2, CTSK, CREM, BAD, FAS, KRT7, SELENOT, NVL, ANOS1, BST2, DNAJB1, RGS2, RRAD, SERPINB9, TMEM100, RPL36AL, ISL1, MAOA, ARHGAP29, PCDH8, SLC39A8, TNFAIP6, LIPG, ELK3,
FCGBP, DEGS1, CCL2, MFAP2, HOXC10, FADS1, IGF2BP3, MYL12B, GLCE, RGS16, SSBP2, SDHAF3, LPL, DKK2, CA12, DNAJC12, TCEAL2, RP2, PFDN5, CCN1, BCHE, SGCE, MRPS16, LMCD1, CDC42,
HSPA1A, IFI44, AHCY, S100A14, FLRT3, CRAT, RAMP1, AHNAK, FRZB, IFI27, PGAM1, PTGES, NLGN1, IFNGR2, FDXR, FJX1, MAB21L1, TIMP4, ISG15, RBM3, LY6D, TMSB15A, MMP19, ASAP2, CRABP2,
RET, TNFAIP3, COMP, ZNF586, RAB11A, PDLIM2, THBD, COL6A2, NPTX2, GPRC5A, GATM, PTEN, TMEM45A, CYB5A, SOBP, LIMCH1, BZW1, ZNF331, DLST, HOXC6, SESN1, AP1S1

Set: WIN-552122
